# NID1

Organism: Homo sapiens
Source: Harmonizome dataset LINCS L1000 CMAP CRISPR Knockout Consensus Signatures
Set type: gene perturbation
Association: gene-gene associations by differential expression of gene A following perturbation of gene B
Measurement: gene expression by L1000 assay

nidogen 1. This gene encodes a member of the nidogen family of basement membrane glycoproteins. The protein interacts with several other components of basement membranes, and may play a role in cell interactions with the extracellular matrix. [provided by RefSeq, Jul 2008] (NCBI Entrez Gene Database, 4811)

Increased expression (250):
IFI27, IFI6, SSBP2, GNAS, TM4SF1, PROM1, IFI44L, CXCL8, S100A2, CYP4B1, IFIT1, KRT23, KRT5, MX1, TACSTD2, GSTM3, ISG15, S100P, TNFRSF10B, KRT19, GPRC5A, SRPX, JPT2, IFIT3, S100A14,
FABP4, GABRP, CDKN1A, SELL, F2RL1, TRIM29, OAS2, CD59, KRT14, IFI44, KRT7, KRT6A, AREG, OXA1L, ATP6V1D, RPS27L, MX2, CXCL14, ACTA2, HOPX, SERPINB5, ISG20, SGK1, PCLAF, HBB,
DMAC2L, DEFB1, LAMTOR3, TENT5A, PITX3, SPINK1, RELB, GNG5, RPA3, SAT1, MPC1, LY96, TRPS1, ATP5MG, GPX7, PERP, SERPINE2, ATP5MJ, FXYD3, IL1B, CKS2, GAPDH, SCGB2A1, ADIRF, KRT6B,
DKK1, NT5E, TXN, GSTP1, HSBP1, NPC2, PDCD10, CA12, TNFAIP3, PPARG, KRT15, ATP5F1E, AKR1C2, LAT2, OXTR, CD9, PMAIP1, OAS3, LMO2, ADAMTS1, NPEPL1, KRT17, TSPAN31, SWAP70, HERC6,
LAMP3, CLEC3B, ADD3, ZMAT3, TJP2, FLRT3, CCNG2, BEX4, MAB21L1, ELF5, MAP1LC3B, RAB9A, IFIT5, LPAR1, PPIF, LTF, TRIM22, GLRX3, MIR22HG, COX7A2, AKR1C3, FABP5, GTF2B, ERGIC2, LOC283683,
MAP7, UNC45A, MOB4, TFPI2, EMP1, OGFRL1, BCAS1, MRPS33, LAMC2, RFTN1, FAS, NDUFB5, AQP1, UQCRH, S100A10, LGMN, MT1E, SPINK2, MED6, SKIC8, SNHG32, IFIH1, CNIH1, OAT, ALCAM,
IL6ST, GPM6B, EHF, CCN2, GCA, NOTCH2NLA, COXFA4, EMC3, UBE2L6, PSMA6, GMFG, NDUFB1, CNTN1, CSTA, RSAD2, LYRM2, CCL19, CEL, RBM3, ELOB, ZNF226, ENTPD3, BEX3, CRABP2, SP110,
ACOT9, IER5, RTP4, DIO1, UBE2E1, PLSCR1, CRABP1, INHBA, SLC31A2, DSP, SPINT2, IL1RN, OAS1, LAMA2, SC5D, FKBP1B, THBD, MICB, IRAG2, EEF1D, RPL39L, CELF2, PPCS, HOMER1, MFAP5,
PCOLCE2, ATP6V1G1, MANSC1, SKP1, PRSS23, ICA1, CLNS1A, LAMC1, PRSS3, KLK5, TAGLN2, PLS3, CEP15, ARMCX3, FHL2, GSK3B, GABARAPL2, IRF7, TIMM8B, TRIM8, STK17A, MRPL18, BTG2, ADK, SLC2A10,
SPRR1B, CRK, CEMIP, GLTP, MYL12B, TSPAN5, CTTN, SLC6A14, ZNF277, S100A9, RCAN1, ELF1, MARCHF5, KLF4, MRPS30, MREG, RPS25, SP100, UXT, TPRKB, SERPINE1, ORMDL2, RIGI, PTGS2, S100A11

Decreased expression (250):
NELL2, PRUNE2, VEGFA, ENO2, NTS, AKAP12, JMJD6, ACADVL, MMP12, TARP, AURKB, P3H2, PRKDC, COG7, TGFB1, NLRP2, MYBL1, TPM2, RRS1, KIF20A, SRC, MEIS2, IFRD2, MYBL2, LONP1,
SLC6A8, GPRC5B, PTCH1, AMPH, PRTN3, LYPD1, MCOLN1, GZMB, REG3A, BMP4, EIF5A, LRP4, TGM2, ELANE, PRKCA, P4HB, WT1, PBX1, CASP10, ITPR3, NPTX2, SLC2A5, EHMT2, PLK1, KHSRP,
FXYD6, SLC38A10, PI4KA, ZNF395, NR2F1, EPHB2, C1QA, MLEC, FGFR1, KIF18B, DGKZ, CROCCP2, ABCG2, CDC42BPB, VARS1, LMNB2, NBL1, AZU1, ESYT1, MICU2, HCRT, PTN, SORBS1, KANK2, HNRNPA3,
KIF1B, PIN1, PSIP1, DES, SIRT3, TLN1, PER3, SRRM1, SSRP1, DNMT1, GTSE1, RPS4Y1, KANK1, PLCB3, DCHS1, PLOD2, MACF1, REG1A, NVL, CALR, CDC20, PXMP2, PRPF8, STON1, NKG7,
RAD23A, SNRPA, SPAG5, CST7, KIF11, DHRS11, POLD1, IPO9, PCSK1, IL2RB, HNRNPH3, DENND2B, ABHD6, SLAMF7, PSMD3, GUSB, TCEAL2, CBS, SLC25A1, PCGF2, PNPLA6, SEMA4C, CTNND1, PALM, COL1A2,
LGR5, ROR2, FUT1, RERE, GAL, MICAL3, HTATSF1, FUS, HOMER3, NCAM1, DHRS3, PGAM1, SHMT2, ASPM, PYGL, NDC80, MAP3K4, NXN, FZD5, ACP2, GBP1, CPSF1, ICMT, MEX3D, NCOA2,
TRIB2, FASN, SMARCA4, SRRT, PMM2, PSRC1, DDX39A, TERF1, CSF1R, MNDA, GABBR1, PCNT, GTF3C1, PEX6, TTC38, THAP7, SRGAP3, NINL, PAFAH1B1, EXOSC10, CNPY3, SLC16A1, SLC29A1, ACTC1, DLGAP5,
RRBP1, COLEC12, CD320, PKN1, CAD, GTF2H4, PRKCSH, NCAPD3, MCM7, BSG, BIRC5, TBC1D31, CACNA1A, REG1B, CENPF, FOXM1, ENPEP, PLXNB2, ESPL1, TARDBP, BAZ1B, CTSZ, KLHDC3, PWWP3A, QTRT1,
SUSD5, FARSA, BMP2, CDC25B, PSAT1, CCK, HDHD5, CCNB2, EXOC7, TUBB6, AIM2, POLRMT, PACSIN2, ADAM22, IKBKE, DMD, CCL4, NUP160, SNRNP70, ABCC3, FLOT1, DAZAP1, DEFA5, CBR4, SULF1,
CDCA3, UCKL1, HLA-DPA1, FANCL, GLS, GBA3, DGS2, RANBP1, CA9, IQCE, STX1A, PRDX2, INTS1, RARRES2, OLFM1, NAB2, TLK2, MGAT4B, SI, TIA1, TOP2A, DMXL2, C1QL1, LTBP2, DNM1

Link: https://ncbi.nlm.nih.gov/gene/4811
